Gene list: Progesterone
Species: Homo sapiens
Database: Enrichr library Proteomics Drug Atlas 2023
Set type: proteins whose abundance changes after treatment with a compound
Resource: https://www.nature.com/articles/s41587-022-01539-0

Up-regulated or higher (144):
- COQ4 (coenzyme Q4)
- HERC4 (HECT and RLD domain containing E3 ubiquitin protein ligase 4)
- PDCD4 (programmed cell death 4)
- PLEKHA4 (pleckstrin homology domain containing A4)
- MIEF1 (mitochondrial elongation factor 1)
- APOB (apolipoprotein B)
- RNF26 (ring finger protein 26)
- SATB1 (SATB homeobox 1)
- RAB27A (RAB27A, member RAS oncogene family)
- PTMA (prothymosin alpha)
- DNAH8 (dynein axonemal heavy chain 8)
- SCD (stearoyl-CoA desaturase)
- HPCAL4 (hippocalcin like 4)
- CLCN3 (Cl-/H+ antiporter 3)
- NDFIP1 (Nedd4 family interacting protein 1)
- FAM133B (family with sequence similarity 133 member B)
- CDCA3 (cell division cycle associated 3)
- MIPOL1 (mirror-image polydactyly 1)
- HMBOX1 (homeobox containing 1)
- DCAF10 (DDB1 and CUL4 associated factor 10)
- SAMD4A (sterile alpha motif domain containing 4A)
- HSD17B7 (hydroxysteroid 17-beta dehydrogenase 7)
- COQ5 (coenzyme Q5, methyltransferase)
- HMGCR (3-hydroxy-3-methylglutaryl-CoA reductase)
- ITGA7 (integrin subunit alpha 7)
- STON2 (stonin 2)
- ZNF696 (zinc finger protein 696)
- SC5D (sterol-C5-desaturase)
- MVD (mevalonate diphosphate decarboxylase)
- ACAT2 (acetyl-CoA acetyltransferase 2)
- GNB5 (G protein subunit beta 5)
- PCSK9 (proprotein convertase subtilisin/kexin type 9)
- FBXW4 (F-box and WD repeat domain containing 4)
- ANP32A (acidic nuclear phosphoprotein 32 family member A)
- CYBA (cytochrome b-245 alpha chain)
- BCL6 (BCL6 transcription repressor)
- GXYLT1 (glucoside xylosyltransferase 1)
- ZNF584 (zinc finger protein 584)
- RWDD1 (RWD domain containing 1)
- ZFPM1 (zinc finger protein, FOG family member 1)
- LPIN1 (lipin 1)
- FGFBP1 (fibroblast growth factor binding protein 1)
- EPDR1 (ependymin related 1)
- PRDM16 (PR/SET domain 16)
- TAF9B (TATA-box binding protein associated factor 9b)
- PIP4P2 (phosphatidylinositol-4,5-bisphosphate 4-phosphatase 2)
- SYNGAP1 (synaptic Ras GTPase activating protein 1)
- TMEM135 (transmembrane protein 135)
- LSS (lanosterol synthase)
- ATG13 (autophagy related 13)
- TMCC1 (transmembrane and coiled-coil domain family 1)
- IMMP2L (inner mitochondrial membrane peptidase subunit 2)
- BID (BH3 interacting domain death agonist)
- TCEA3 (transcription elongation factor A3)
- PAIP2 (poly(A) binding protein interacting protein 2)
- ZBED8L (ZBED8 like)
- DHCR24 (24-dehydrocholesterol reductase)
- GLG1 (golgi glycoprotein 1)
- RNF145 (ring finger protein 145)
- TPM4 (tropomyosin 4)
- ZNF449 (zinc finger protein 449)
- SQLE (squalene epoxidase)
- HDAC5 (histone deacetylase 5)
- VCAN (versican)
- PMPCB (peptidase, mitochondrial processing subunit beta)
- NOVA1 (NOVA alternative splicing regulator 1)
- KIFC3 (kinesin family member C3)
- CYP4F11 (cytochrome P450 family 4 subfamily F member 11)
- INPP5J (inositol polyphosphate-5-phosphatase J)
- MED31 (mediator complex subunit 31)
- KLHL15 (kelch like family member 15)
- ENO1 (enolase 1)
- MSMO1 (methylsterol monooxygenase 1)
- MMP14 (matrix metallopeptidase 14)
- LDLR (low density lipoprotein receptor)
- PCLO (piccolo presynaptic cytomatrix protein)
- DHCR7 (7-dehydrocholesterol reductase)
- DUSP6 (dual specificity phosphatase 6)
- ZNF146 (zinc finger protein 146)
- OSGIN2 (oxidative stress induced growth inhibitor family member 2)
- LMBRD1 (LMBR1 domain containing 1)
- PLPP3 (phospholipid phosphatase 3)
- TANC2 (tetratricopeptide repeat, ankyrin repeat and coiled-coil containing 2)
- PTMS (parathymosin)
- PSRC1 (proline and serine rich coiled-coil 1)
- CACHD1 (cache domain containing 1)
- UBE2R2 (ubiquitin conjugating enzyme E2 R2)
- RCN2 (reticulocalbin 2)
- HMGCS1 (3-hydroxy-3-methylglutaryl-CoA synthase 1)
- CDKN1C (cyclin dependent kinase inhibitor 1C)
- DCAF5 (DDB1 and CUL4 associated factor 5)
- PLPP2 (phospholipid phosphatase 2)
- COQ6 (coenzyme Q6, monooxygenase)
- PMPCA (peptidase, mitochondrial processing subunit alpha)
- PTPN21 (protein tyrosine phosphatase non-receptor type 21)
- CCDC15 (coiled-coil domain containing 15)
- PDP2 (pyruvate dehydrogenase phosphatase catalytic subunit 2)
- RGP1 (RGP1 partner of RAB6A GEF complex)
- IDI1 (isopentenyl-diphosphate delta isomerase 1)
- DNAH9 (dynein axonemal heavy chain 9)
- NFATC2 (nuclear factor of activated T cells 2)
- KPTN (kaptin, actin binding protein)
- HDAC7 (histone deacetylase 7)
- CYP51A1 (cytochrome P450 family 51 subfamily A member 1)
- FRS2 (fibroblast growth factor receptor substrate 2)
- COQ3 (coenzyme Q3, methyltransferase)
- GKAP1 (G kinase anchoring protein 1)
- FDFT1 (farnesyl-diphosphate farnesyltransferase 1)
- RGN (regucalcin)
- CLNS1A (chloride nucleotide-sensitive channel 1A)
- DBF4 (DBF4-CDC7 kinase regulatory subunit)
- GMCL2 (germ cell-less 2, spermatogenesis associated)
- CD63 (CD63 molecule)
- NOTCH3 (notch receptor 3)
- TACSTD2 (tumor associated calcium signal transducer 2)
- CBY1 (chibby 1, beta catenin antagonist)
- SLC4A3 (solute carrier family 4 member 3)
- NPNT (nephronectin)
- DRC4 (dynein regulatory complex subunit 4)
- UQCRH (ubiquinol-cytochrome c reductase hinge protein)
- HOXB4 (homeobox B4)
- PAH (phenylalanine hydroxylase)
- SLC25A29 (solute carrier family 25 member 29)
- SIMC1 (SUMO interacting motifs containing 1)
- FAM219B (family with sequence similarity 219 member B)
- SLC38A2 (solute carrier family 38 member 2)
- NDUFB8 (NADH:ubiquinone oxidoreductase subunit B8)
- PTBP1 (polypyrimidine tract binding protein 1)
- SP110 (SP110 nuclear body protein)
- NDUFB7 (NADH:ubiquinone oxidoreductase subunit B7)
- CYP24A1 (cytochrome P450 family 24 subfamily A member 1)
- ADCK5 (aarF domain containing kinase 5)
- NDUFAB1 (NADH:ubiquinone oxidoreductase subunit AB1)
- CELSR2 (cadherin EGF LAG seven-pass G-type receptor 2)
- MVK (mevalonate kinase)
- ABTB1 (ankyrin repeat and BTB domain containing 1)
- E2F8 (E2F transcription factor 8)
- UBE2H (ubiquitin conjugating enzyme E2 H)
- MON1B (MON1 vesicular trafficking associated B)
- LAMA2 (laminin subunit alpha 2)
- NAP1L1 (nucleosome assembly protein 1 like 1)
- PLAUR (plasminogen activator, urokinase receptor)
- DDX60L (DExD/H-box 60 like)
- DUS4L (dihydrouridine synthase 4 like)

Down-regulated or lower (145):
- PPARGC1B (PPARG coactivator 1 beta)
- IL10RB (interleukin 10 receptor subunit beta)
- CETN2 (centrin 2)
- MATR3 (matrin 3)
- RASSF8 (Ras association domain family member 8)
- JPT1 (Jupiter microtubule associated homolog 1)
- KLC1 (kinesin light chain 1)
- FBXW9 (F-box and WD repeat domain containing 9)
- DOHH (deoxyhypusine hydroxylase)
- NAGS (N-acetylglutamate synthase)
- MRAS (muscle RAS oncogene homolog)
- ADGRF1 (adhesion G protein-coupled receptor F1)
- MYBPC1 (myosin binding protein C1)
- TOLLIP (toll interacting protein)
- HTD2 (hydroxyacyl-thioester dehydratase type 2)
- HECW1 (HECT, C2 and WW domain containing E3 ubiquitin protein ligase 1)
- SIPA1L2 (signal induced proliferation associated 1 like 2)
- MYL12B (myosin light chain 12B)
- EIF2B4 (eukaryotic translation initiation factor 2B subunit delta)
- DBNL (drebrin like)
- TRIAP1 (TP53 regulated inhibitor of apoptosis 1)
- SELENOF (selenoprotein F)
- NUDT12 (nudix hydrolase 12)
- TRIB3 (tribbles pseudokinase 3)
- FBXL8 (F-box and leucine rich repeat protein 8)
- ZNF564 (zinc finger protein 564)
- POLR2K (RNA polymerase II, I and III subunit K)
- MAGEA6 (MAGE family member A6)
- FAM241B (family with sequence similarity 241 member B)
- ERCC6 (ERCC excision repair 6, chromatin remodeling factor)
- SIAH2 (siah E3 ubiquitin protein ligase 2)
- ZNF7 (zinc finger protein 7)
- COL2A1 (collagen type II alpha 1 chain)
- PRKD3 (protein kinase D3)
- ZNF445 (zinc finger protein 445)
- TIMM8B (translocase of inner mitochondrial membrane 8 homolog B)
- DIPK1B (divergent protein kinase domain 1B)
- MFAP3 (microfibril associated protein 3)
- AP1S2 (adaptor related protein complex 1 subunit sigma 2)
- CCNQ (cyclin Q)
- TBC1D16 (TBC1 domain family member 16)
- SLC16A6 (solute carrier family 16 member 6)
- ABITRAM (actin binding transcription modulator)
- PRKAA2 (protein kinase AMP-activated catalytic subunit alpha 2)
- UPP1 (uridine phosphorylase 1)
- ABHD2 (abhydrolase domain containing 2, acylglycerol lipase)
- ODC1 (ornithine decarboxylase 1)
- MCEE (methylmalonyl-CoA epimerase)
- TMEM179B (transmembrane protein 179B)
- DYNLL2 (dynein light chain LC8-type 2)
- TBCA (tubulin folding cofactor A)
- FRY (FRY microtubule binding protein)
- ALKBH7 (alkB homolog 7, RNA demethylase)
- S100A5 (S100 calcium binding protein A5)
- ZRSR2 (zinc finger CCCH-type, RNA binding motif and serine/arginine rich 2)
- SMAD1 (SMAD family member 1)
- ATP6V0C (ATPase H+ transporting V0 subunit c)
- GRAMD2B (GRAM domain containing 2B)
- E2F4 (E2F transcription factor 4)
- SLC41A3 (solute carrier family 41 member 3)
- ZCCHC24 (zinc finger CCHC-type containing 24)
- ZNF227 (zinc finger protein 227)
- ADIPOR1 (adiponectin receptor 1)
- FLYWCH1 (FLYWCH-type zinc finger 1)
- PPP1R14B (protein phosphatase 1 regulatory inhibitor subunit 14B)
- ZNF580 (zinc finger protein 580)
- EID2 (EP300 interacting inhibitor of differentiation 2)
- TMEM94 (transmembrane protein 94)
- MRFAP1 (Morf4 family associated protein 1)
- UBE2E2 (ubiquitin conjugating enzyme E2 E2)
- FXN (frataxin)
- SLC43A2 (solute carrier family 43 member 2)
- TTLL4 (tubulin tyrosine ligase like 4)
- LGALSL (galectin like)
- ALDH1A1 (aldehyde dehydrogenase 1 family member A1)
- MAGEA2 (MAGE family member A2)
- TMSB10 (thymosin beta 10)
- RIC1 (RIC1 partner of RAB6A GEF complex)
- ATP8B2 (ATPase phospholipid transporting 8B2)
- CETN1 (centrin 1)
- KLK6 (kallikrein related peptidase 6)
- CLCN2 (chloride voltage-gated channel 2)
- FUNDC1 (FUN14 domain containing 1)
- NR1D2 (nuclear receptor subfamily 1 group D member 2)
- DOLK (dolichol kinase)
- ABHD17C (abhydrolase domain containing 17C, depalmitoylase)
- MDP1 (magnesium dependent phosphatase 1)
- ZNF669 (zinc finger protein 669)
- CCDC57 (coiled-coil domain containing 57)
- MED10 (mediator complex subunit 10)
- KCTD18 (potassium channel tetramerization domain containing 18)
- GPATCH2L (G-patch domain containing 2 like)
- BNIP2 (BCL2 interacting protein 2)
- AADAT (aminoadipate aminotransferase)
- CERK (ceramide kinase)
- NFE2L1 (NFE2 like bZIP transcription factor 1)
- TFAP2C (transcription factor AP-2 gamma)
- LZTR1 (leucine zipper like post translational regulator 1)
- ZNF503 (zinc finger protein 503)
- NR3C1 (nuclear receptor subfamily 3 group C member 1)
- CALB2 (calbindin 2)
- ANKRD18B (ankyrin repeat domain 18B)
- VMA21 (vacuolar ATPase assembly factor VMA21)
- TXNL4B (thioredoxin like 4B)
- ARG2 (arginase 2)
- TIPIN (TIMELESS interacting protein)
- KLHL29 (kelch like family member 29)
- PDGFA (platelet derived growth factor subunit A)
- KDM4C (lysine demethylase 4C)
- DNM1L (dynamin 1L)
- POLE4 (DNA polymerase epsilon 4, accessory subunit)
- PPP1R14C (protein phosphatase 1 regulatory inhibitor subunit 14C)
- ACTN4 (actinin alpha 4)
- ATL1 (atlastin GTPase 1)
- CCDC91 (coiled-coil domain containing 91)
- IGFN1 (immunoglobulin like and fibronectin type III domain containing 1)
- IER2 (immediate early response 2)
- NUS1 (NUS1 dehydrodolichyl diphosphate synthase subunit)
- LDHD (lactate dehydrogenase D)
- SOX12 (SRY-box transcription factor 12)
- ZNF446 (zinc finger protein 446)
- BRK1 (BRICK1 subunit of SCAR/WAVE actin nucleating complex)
- ITGB2 (integrin subunit beta 2)
- CNNM1 (cyclin and CBS domain divalent metal cation transport mediator 1)
- DHRS3 (dehydrogenase/reductase 3)
- CREG1 (cellular repressor of E1A stimulated genes 1)
- ELL2 (elongation factor for RNA polymerase II 2)
- HTATIP2 (HIV-1 Tat interactive protein 2)
- TCTN1 (tectonic family member 1)
- RABEP2 (rabaptin, RAB GTPase binding effector protein 2)
- RCAN3 (regulator of calcineurin 3)
- CALD1 (caldesmon 1)
- SAYSD1 (SAYSVFN motif domain containing 1)
- TRHDE (thyrotropin releasing hormone degrading enzyme)
- RNASEH2C (ribonuclease H2 subunit C)
- FYRD1 (FYRN and FYRC domains INO80 complex interactor 1)
- PLEKHG1 (pleckstrin homology and RhoGEF domain containing G1)
- DUSP5 (dual specificity phosphatase 5)
- FYN (FYN proto-oncogene, Src family tyrosine kinase)
- PIGX (phosphatidylinositol glycan anchor biosynthesis class X)
- ZNF700 (zinc finger protein 700)
- RPUSD1 (RNA pseudouridine synthase domain containing 1)
- AFG1L (AFG1 like ATPase)
- IFFO2 (intermediate filament family orphan 2)
- PDIA4 (protein disulfide isomerase family A member 4)
